IRX6 SIRNA BT549 HUMAN GSE79586 RNASEQ UP
Homo sapiens, ChEA3 benchmark signatures

Content: genes that go up after a single transcription factor is knocked out, knocked down or overexpressed (GEO study)

Genes (469):
CLTC, EEF1A1, SELENON, GMPS, HSPA8, NIBAN2, RPS19, RPS24, CDC42, COL4A5, ARPC1A, LAMP2, OLFML2A, CALM2, LRRC75A, PRLR, RPL5, WWP1, CRABP2, RPL15, ZNF644, UTRN, TIMP1, RPL32, RSL24D1,
ZNF217, TMEM64, TIPARP, MAP3K14, PABPC1, EZR, AVL9, IL6ST, PJA2, PPP1CA, MINK1, EXT1, CTSD, MAPRE1, PTPRK, ST13, ERGIC3, AZIN1, MAP4, VAMP3, MATR3, RDH10, ENTPD6, CHD3, LY6E,
PIK3R1, UBC, RRBP1, MXRA5, AGO2, IGF2R, CDV3, MIB1, TANC2, UHMK1, MFAP2, UBB, CCND1, CDKN2C, CLSTN1, ATP13A3, PTGER4, TFAP2A, MT2A, TRPS1, SUB1, RPL17, MYOF, PTP4A2, NUCKS1,
POGLUT3, ANLN, FAM20B, RPL34, PEG10, NR3C1, RPS6, TNFRSF21, DDOST, CEMIP2, CHD7, HIPK3, PIK3R3, LGALS1, MSL1, NCSTN, SERBP1, MORF4L1, PLD3, AFF4, ITGA6, OSTM1, TRAM1, KIF5B, RAD23B,
MYL12B, DDX3X, MYL6, SERINC1, MYO1E, CAVIN1, TNFRSF1B, FAF2, WNK1, RPS15A, CKAP2, BAZ2A, RYBP, CAND1, COL1A2, COL15A1, CTDSP2, ROBO1, SEL1L, PANK3, TMED5, RPL4, CNBP, RPL39, SEMA3C,
BSG, HSP90AB1, THBS1, ATP6V1B2, SIPA1L2, DAG1, HSPD1, SNTB2, KHDRBS1, CAPRIN1, DSTN, ANXA6, TMEM245, TNKS2, USP1, TGFBR1, PPP2R1B, RNF38, EIF4B, ZHX1, SFRP1, PPIF, BFAR, MCL1, BCAP31,
RHOA, EFCAB14, CBX3, APP, RPS14, ID3, RPL27, PBXIP1, AGPAT5, SLC3A2, TGFBI, RPS25, GPR180, COLGALT1, MAN1A1, SRRM2, ADAM9, EEF2, PGAM4, EEF1G, TGFBR2, RPL3, XPO7, SSR2, ADAM10,
PEA15, S100A11, RPL31, RPL35A, WLS, KDM3B, TMED9, RPL23A, ARRDC3, DNAJA1, MT-CO2, ITGA5, FBLN2, ATP5F1E, RPS27, ELOVL5, CBFB, RRM2, TNFAIP1, NECTIN3, MAN2A1, GRN, DICER1, STMN1, RPS20,
PLAGL2, RAD21, YY1, TIMP3, RAB2A, SH3PXD2A, LAMC1, WASHC5, TNC, ARL8B, UBE2D3, SRPRA, CDK6, TIMP2, NCOA4, CALM3, PBX1, DNAJB1, VIM, RPS21, CDH11, RPLP0, SLC7A1, PPP2CB, GTF3C4,
DSP, SLIT3, ENTPD4, RPL26, QKI, RPS28, RCC2, ATP6AP1, SUSD5, RAB14, NRAS, TM9SF4, PDIA6, ARF6, FBN1, KANK2, CCN2, GPAT4, SPON2, LAPTM4A, RPL41, LARP1, CDKN1B, EIF4G1, KIF13A,
TRIB1, P4HB, PLBD2, PNRC2, NOMO1, RHOBTB2, TUBB4B, ANPEP, ELL2, RPS29, RPL22, STMN3, CALM1, PLXNB2, MOV10, ANXA11, ATP6V0E1, SLC16A1, REEP3, RPL18A, TUBB2A, FTH1, LDLR, RPS10, ATP2A2,
LAMP1, TRPC4AP, LUZP1, NETO2, NUFIP2, NOTCH2, HNRNPA1, SCARA5, ARPC5, RPS18, RPL7, SNX5, ZBTB10, POLR1G, YWHAZ, RABEP1, CEP170, CDCA2, IVNS1ABP, RPS5, ANXA5, RETREG2, INSIG1, ATP6V1C1, TNRC6A,
RPS3, FNDC3A, EIF4A2, KIF1C, RPL7A, MT-ND3, SLC7A5, RPL30, S100A10, PAFAH1B1, FNTA, CD164, DCP2, RPL37A, ETV5, GABARAP, VDAC1, KDM5B, RPS3A, HBP1, DDI2, UBL3, RPL37, CTNNA1, EIF3L,
ALDH9A1, COL3A1, ITGAV, RPS13, TPT1, FERMT2, RPL13A, APLP2, HSPH1, PCMTD1, SPARC, FXR1, OGA, RPL36AL, GPX4, NOTCH3, UBE2Z, EPHB4, COL6A1, BGN, NFE2L1, SERPINH1, ZNFX1, ADAMTS12, DCAF7,
OLFM1, CD63, RPL27A, MTRNR2L12, ARF1, CTNNB1, B2M, RPL28, ZMAT3, PRRC2B, SFXN1, GALNT10, ARL6IP1, PTK2, LRRC58, TPP1, COX7C, DDX6, GABBR2, RC3H2, NOMO3, EIF4EBP2, TGOLN2, UBN1, RPL35,
MMP2, IGF2BP3, GNS, RPL29, IL13RA1, ANXA2, RPS11, RPS8, PYGB, BNIP3L, UBAP2L, CNN2, TMBIM6, KCTD20, CDC25B, EIF3E, RPS7, TNS3, NXN, ARF4, FAT1, CCNI, ACER3, MAPK6, SON,
RDX, SETD5, SLC71A2, KIAA0319L, S100A6, MTCH1, IQGAP1, PTPRG, RAP2C, LAMB1, WDR82P1, HMGA2, GTF2I, ENAH, NQO1, COL5A1, CDKN2B, HNRNPK, TPM3, ANKRD52, RPS27A, NAP1L1, SYNRG, MARCKS, PCDH7,
NFIX, RPL23, MGP, NR2F2, MYH10, VIRMA, FOXRED2, SURF4, PTPN14, CYP1B1, CNOT7, RPL9, NPC2, YWHAG, KAT6A, NUP58, KIF3B, RPS23, SUPT6H, LDHA, YTHDF3, CANX, VAPB, ADGRL2, SEC61A1,
PXDN, GXYLT1, TTC3, PRRC2C, NT5E, CLU, STAT3, MARCHF6, G3BP2, VCL, CTSA, PPIA, USP22, SMG5, HNRNPF, TOMM20, UBA52, PBRM1, GPR107
